CERITINIB
Homo sapiens, PTMsigDB

Category: sites that change under a drug in P100 assays

Proteins with sites that go up (105):
- CNOT12 (CCR4-NOT transcription complex subunit 12): S1652 up
- IRF2BP1 (interferon regulatory factor 2 binding protein 1): S453 up
- IGF2R (insulin like growth factor 2 receptor): S2484 up
- CCNL1 (cyclin L1): S374 up
- CEP170 (centrosomal protein 170): S971 up
- PRP4K (pre-mRNA processing factor kinase PRP4K): S277 up
- CBX3 (chromobox 3): S176 up
- PSMC3 (proteasome 26S subunit, ATPase 3): S9 up
- PATJ (PATJ crumbs cell polarity complex component): T335 up
- HIRIP3 (HIRA interacting protein 3): S530 up
- NCAPH (non-SMC condensin I complex subunit H): S81 up
- PROB1 (proline rich basic protein 1): S855 up
- PLEC (plectin): S21 up; S4382 up
- ZC3H18 (zinc finger CCCH-type containing 18): S868 up
- LUC7L2 (LUC7 like 2, pre-mRNA splicing factor): S347 up
- MAP1S (microtubule associated protein 1S): S731 up
- MCM6 (minichromosome maintenance complex component 6): S13 up
- NFATC2 (nuclear factor of activated T cells 2): S110 up
- CDR2L (cerebellar degeneration related protein 2 like): T154 up
- RPLP1 (ribosomal protein lateral stalk subunit P1): S104 up
- PHLDB1 (pleckstrin homology like domain family B member 1): S461 up
- CD2AP (CD2 associated protein): S510 up
- DSN1 (DSN1 component of MIS12 kinetochore complex): S58 up
- GON4L (gon-4 like): S1255 up
- FXR2 (FMR1 autosomal homolog 2): T411 up
- PLEKHO2 (pleckstrin homology domain containing O2): S390 up
- OSBPL10 (oxysterol binding protein like 10): S223 up
- DSTN (destrin, actin depolymerizing factor): S3 up
- HDGFL2 (HDGF like 2): S652 up
- MAP4 (microtubule associated protein 4): S825 up
- EIF4ENIF1 (eukaryotic translation initiation factor 4E nuclear import factor 1): S587 up
- CDYL (chromodomain Y like): S149 up
- PTGES3 (prostaglandin E synthase 3): S113 up
- TTYH3 (tweety family member 3): S496 up
- TP53BP1 (tumor protein p53 binding protein 1): S1317 up; S1094 up
- NAP1L1 (nucleosome assembly protein 1 like 1): S69 up
- AFDN (afadin, adherens junction formation factor): S1107 up
- TLE1 (TLE family member 1, transcriptional corepressor): S286 up
- SF3B2 (splicing factor 3b subunit 2): S309 up
- EIF3F (eukaryotic translation initiation factor 3 subunit F): S258 up
- GEMIN7 (gem nuclear organelle associated protein 7): T3 up
- MAP7D1 (MAP7 domain containing 1): S399 up
- RPS29 (ribosomal protein S29): S9 up
- SATB2 (SATB homeobox 2): S20 up
- TRIM28 (tripartite motif containing 28): S473 up
- BCLAF1 (BCL2 associated transcription factor 1): S268 up
- CHAF1B (chromatin assembly factor 1 subunit B): S410 up
- NUP107 (nucleoporin 107): T46 up
- BBX (BBX high mobility group box domain containing): S243 up
- MCM7 (minichromosome maintenance complex component 7): S365 up
- GOLGA4 (golgin A4): S71 up
- SRRM2 (serine/arginine repetitive matrix 2): S2132 up; S2449 up
- NOC2L (NOC2 like nucleolar associated transcriptional repressor): S56 up
- MAP4K4 (mitogen-activated protein kinase kinase kinase kinase 4): S710 up
- CDCA3 (cell division cycle associated 3): S68 up
- NHSL3 (NHS like 3): S959 up
- FDX1 (ferredoxin 1): S63 up
- ZYX (zyxin): S267 up
- AMPD2 (adenosine monophosphate deaminase 2): S168 up
- NES (nestin): S325 up
- RBM26 (RNA binding motif protein 26): S127 up
- PNISR (PNN interacting serine and arginine rich protein): S211 up
- MID1 (midline 1): S96 up
- YTHDC1 (YTH N6-methyladenosine RNA binding protein C1): S424 up
- ZNF592 (zinc finger protein 592): S1089 up; S322 up
- HNRNPA2B1 (heterogeneous nuclear ribonucleoprotein A2/B1): S85 up
- WBP11 (WW domain binding protein 11): S181 up
- RANBP2 (RAN binding protein 2): S3207 up
- ANAPC1 (anaphase promoting complex subunit 1): S688 up
- WAC (WW domain containing adaptor with coiled-coil): S511 up
- HMGA1 (high mobility group AT-hook 1): S44 up
- SREK1 (splicing regulatory glutamic acid and lysine rich protein 1): T363 up
- DMXL2 (Dmx like 2): S1857 up
- NUCLEOLIN (nucleolin multifunctional protein): S619 up
- CDK17 (cyclin dependent kinase 17): S180 up
- USP36 (ubiquitin specific peptidase 36): S640 up
- SMARCA5 (SNF2 related chromatin remodeling ATPase 5): S116 up
- JPT1 (Jupiter microtubule associated homolog 1): S87 up
- PRRC2B (proline rich coiled-coil 2B): S480 up
- PPIG (peptidylprolyl isomerase G): S687 up
- MVB12A (multivesicular body subunit 12A): S175 up
- RNF20 (ring finger protein 20): S138 up
- NBN (nibrin): S343 up
- CARMIL2 (capping protein regulator and myosin 1 linker 2): S1381 up
- TSC22D4 (TSC22 domain family member 4): S165 up
- HNRNPM (heterogeneous nuclear ribonucleoprotein M): S701 up
- CDC42BPA (CDC42 binding protein kinase alpha): S1629 up
- TRAF1 (TNF receptor associated factor 1): S66 up
- RPS8 (ribosomal protein S8): T130 up
- SLC4A1AP (solute carrier family 4 member 1 adaptor protein): S82 up
- SPAG1 (sperm associated antigen 1): S423 up
- FBL (fibrillarin rRNA 2'-O-methyltransferase): S124 up
- DCAF1 (DDB1 and CUL4 associated factor 1): S1000 up
- HNRNPU (heterogeneous nuclear ribonucleoprotein U): S4 up
- PKMYT1 (protein kinase, membrane associated tyrosine/threonine 1): S143 up
- RSL1D1 (ribosomal L1 domain containing 1): S361 up
- SAFB2 (scaffold attachment factor B2): S444 up
- RBM15 (RNA binding motif protein 15): S674 up
- WRNIP1 (WRN helicase interacting protein 1): S65 up
- ITGB4 (integrin subunit beta 4): S1474 up
- USP24 (ubiquitin specific peptidase 24): S1299 up
- VASP (vasodilator stimulated phosphoprotein): S239 up
- DDX21 (DExD-box helicase 21): S71 up
- MTFR1L (mitochondrial fission regulator 1 like): S238 up
- UBAP2L (ubiquitin associated protein 2 like): S609 up

Proteins with sites that go down (66):
- EIF5B (eukaryotic translation initiation factor 5B): S113 down
- IRS1 (insulin receptor substrate 1): S1101 down
- NAB2 (NGFI-A binding protein 2): S479 down
- MSH6 (mutS homolog 6): S14 down
- TTC28 (tetratricopeptide repeat domain 28): S2398 down
- MATR3 (matrin 3): S188 down
- HNRNPF (heterogeneous nuclear ribonucleoprotein F): S104 down
- PPP2R5D (protein phosphatase 2 regulatory subunit B'delta): S89 down
- CIAPIN1 (cytokine induced apoptosis inhibitor 1): S183 down
- TUBA4A (tubulin alpha 4a): S340 down
- MSL1 (MSL complex subunit 1): S126 down
- HSPD1 (heat shock protein family D (Hsp60) member 1): S70 down
- CARMIL1 (capping protein regulator and myosin 1 linker 1): S1288 down
- CBX4 (chromobox 4): S415 down
- MRE11 (MRE11 double strand break repair nuclease): S688 down; S689 down
- LMO7 (LIM domain 7): S300 down
- TBC1D1 (TBC1 domain family member 1): S614 down
- EIF2A (eukaryotic translation initiation factor 2A): S506 down
- MAPRE3 (microtubule associated protein RP/EB family member 3): S162 down
- RIPK2 (receptor interacting serine/threonine kinase 2): S393 down
- JCAD (junctional cadherin 5 associated): S885 down
- MTA1 (metastasis associated 1): T564 down
- SRSF11 (serine and arginine rich splicing factor 11): S483 down
- EEF2 (eukaryotic translation elongation factor 2): S502 down
- MTMR4 (myotubularin related protein 4): S961 down
- RBM14 (RNA binding motif protein 14): S643 down
- PDCD5 (programmed cell death 5): S119 down
- MKI67 (marker of proliferation Ki-67): S648 down; T1193 down
- CEP68 (centrosomal protein 68): S478 down
- ILKAP (ILK associated serine/threonine phosphatase): S13 down
- DUT (deoxyuridine triphosphatase): S4 down
- CDC42EP4 (CDC42 effector protein 4): S292 down
- ZC2HC1A (zinc finger C2HC-type containing 1A): S292 down
- PPP1R1B (protein phosphatase 1 regulatory inhibitor subunit 1B): S45 down; S46 down
- NRF1 (nuclear respiratory factor 1): S136 down
- TRA2B (transformer 2 beta homolog): T201 down
- DYNC1LI1 (dynein cytoplasmic 1 light intermediate chain 1): S516 down
- EIF3J (eukaryotic translation initiation factor 3 subunit J): S11 down
- SYNM (synemin): S1049 down
- DTD1 (D-aminoacyl-tRNA deacylase 1): S197 down
- PBK (PDZ binding kinase): S59 down; T9 down
- TUBA1B (tubulin alpha 1b): S340 down
- PARN (poly(A)-specific ribonuclease): S163 down
- TNIP1 (TNFAIP3 interacting protein 1): S442 down
- MYH9 (myosin heavy chain 9): S1943 down
- CARHSP1 (calcium regulated heat stable protein 1): S30 down
- SYNPO (synaptopodin): S685 down
- FOXK1 (forkhead box K1): S101 down
- USP16 (ubiquitin specific peptidase 16): S415 down
- TPX2 (TPX2 microtubule nucleation factor): S486 down; T369 down; T59 down
- MARCKSL1 (MARCKS like 1): T148 down
- DNMT3A (DNA methyltransferase 3 alpha): S105 down
- MAP7 (microtubule associated protein 7): S219 down
- A9Z1X7: S547 down; S558 down; S560 down
- RBM33 (RNA binding motif protein 33): S41 down
- CCNT2 (cyclin T2): S480 down
- SF3B1 (splicing factor 3b subunit 1): T211 down; T235 down
- SPTBN1 (spectrin beta, non-erythrocytic 1): S2102 down
- NSFL1C (NSFL1 cofactor): S140 down
- TOP2A (DNA topoisomerase II alpha): S1525 down
- LMNA (lamin A/C): S22 down
- NELFE (negative elongation factor complex member E): S115 down
- PKP3 (plakophilin 3): S314 down; S238 down
- SORT1 (sortilin 1): S825 down
- AJUBA (ajuba LIM protein): S263 down
- PCBP1 (poly(rC) binding protein 1): S189 down

Proteins with sites that go both ways (13):
- ACIN1 (apoptotic chromatin condensation inducer 1): S216 down; S825 up
- AHNAK (AHNAK nucleoprotein): S559 up; S93 down; S115 up; S3220 up
- DNTTIP2 (deoxynucleotidyltransferase terminal interacting protein 2): S381 up; T61 down
- GIGYF2 (GRB10 interacting GYF protein 2): S236 down; S30 up
- HSPB1 (heat shock protein family B (small) member 1): S82 up; S78 down
- LMNB1 (lamin B1): S23 up; S391 down
- LRRC41 (leucine rich repeat containing 41): S155 up; T327 down
- MAP1B (microtubule associated protein 1B): T1949 up; S1400 down
- MYBBP1A (MYB binding protein 1a): S1290 down; S1163 up
- NOLC1 (nucleolar and coiled-body phosphoprotein 1): S623 up; S538 down
- NPM1 (nucleophosmin 1): S254 down; T199 down; S4 up
- NUMA1 (nuclear mitotic apparatus protein 1): S1969 down; T2106 up
- SRRM1 (serine and arginine repetitive matrix 1): S450 up; S653 down; S549 down
